LJP006 MCF10A 3H-geldanamycin-3.33
Homo sapiens, Enrichr library LINCS L1000 Chem Pert

Set type: genes differentially expressed after treatment with a drug or compound
Resource: https://clue.io/

Up-regulated or higher (108):
AARS1 ABHD4 ACBD3 AQP3 ARHGEF2 ASNS AUTS2 BAG3 BEX3 C1S CACYBP CADM1 CALR CBLB CBS CDC6 CDK2AP2 CETN2 CHAC1 CHORDC1 CLU COL1A2 COL5A2 CRELD2 CST3
CTH CYB561 DDIT3 DDX3Y DEFB1 DNAJA1 DNAJB1 DNAJB9 DNAJC3 EDEM1 EIF1AY EIF2AK3 FOLR1 GARS1 GFPT1 GLRX GOLPH3L GPX3 HERPUD1 HMGCS1 HMOX1 HPGD HSP90B1 HSPA1A HSPA5
HSPA6 HSPA8 HSPB1 HSPB8 HSPH1 HYOU1 IBTK IDI1 IFRD1 IGKC IGKV1-5 IGKV4-1 IL6ST JCHAIN KDM5D LBH LIMCH1 MAGT1 MANF MBNL2 ME1 MSMO1 NIBAN1 NUCB2 NUPR1
P4HA2 P4HB PAPSS2 PDIA3 PDIA4 PDIA6 PPIB PRRC1 QPRT RAD9A SDF2L1 SEC24D SEC63 SEL1L SERP1 SERPINH1 SLC1A4 SLC33A1 SLC35B1 SLC7A11 SLPI SQLE SSR4 STT3A TCEAL9
TENT5A TRAM1 TSPAN13 TSPYL5 UCHL1 UGDH WARS1 XBP1

Down-regulated or lower (80):
- MCL1 (MCL1 apoptosis regulator, BCL2 family member)
- CEBPD (CCAAT enhancer binding protein delta)
- TFPI2 (tissue factor pathway inhibitor 2)
- GRB14 (growth factor receptor bound protein 14)
- PLIN2 (perilipin 2)
- IER3 (immediate early response 3)
- ADIPOQ (adiponectin, C1Q and collagen domain containing)
- SCGB2A2 (secretoglobin family 2A member 2)
- SOX4 (SRY-box transcription factor 4)
- FKBP5 (FKBP prolyl isomerase 5)
- STC1 (stanniocalcin 1)
- MAGEA6 (MAGE family member A6)
- KLK10 (kallikrein related peptidase 10)
- S100A9 (S100 calcium binding protein A9)
- VCAN (versican)
- NOP16 (NOP16 nucleolar protein)
- SRPX (sushi repeat containing protein X-linked)
- EGR1 (early growth response 1)
- LIF (LIF interleukin 6 family cytokine)
- ADRB2 (adrenoceptor beta 2)
- S100A8 (S100 calcium binding protein A8)
- TFF1 (trefoil factor 1)
- TIPARP (TCDD inducible poly(ADP-ribose) polymerase)
- CDK5R1 (cyclin dependent kinase 5 regulatory subunit 1)
- EGR2 (early growth response 2)
- SINHCAF (SIN3-HDAC complex associated factor)
- SNAI2 (snail family transcriptional repressor 2)
- HMGA2 (high mobility group AT-hook 2)
- FABP4 (fatty acid binding protein 4)
- GBP2 (guanylate binding protein 2)
- MYC (MYC proto-oncogene, bHLH transcription factor)
- RRS1 (regulator of ribosome synthesis 1)
- DPP4 (dipeptidyl peptidase 4)
- KRT15 (keratin 15)
- DUSP4 (dual specificity phosphatase 4)
- MEX3D (mex-3 RNA binding family member D)
- INHBB (inhibin subunit beta B)
- TEX10 (testis expressed 10)
- PHLDA1 (pleckstrin homology like domain family A member 1)
- F2RL1 (F2R like trypsin receptor 1)
- EZR (ezrin)
- SERPINE1 (serpin family E member 1)
- ZFP36 (ZFP36 zinc finger CCCH-type)
- EGR3 (early growth response 3)
- VNN1 (vanin 1)
- PLAGL1 (PLAG1 like zinc finger 1)
- ARHGDIB (Rho GDP dissociation inhibitor beta)
- PFKP (phosphofructokinase, platelet)
- MAGEA3 (MAGE family member A3)
- CRABP2 (cellular retinoic acid binding protein 2)
- DEPP1 (DEPP autophagy regulator 1)
- ZFP36L2 (ZFP36 like 2 zinc finger CCCH-type)
- IMPDH2 (inosine monophosphate dehydrogenase 2)
- SFRP1 (secreted frizzled related protein 1)
- ALDH1A3 (aldehyde dehydrogenase 1 family member A3)
- CCN1 (cellular communication network factor 1)
- NFKBIA (NFKB inhibitor alpha)
- FXYD5 (FXYD domain containing ion transport regulator 5)
- IGF2BP3 (insulin like growth factor 2 mRNA binding protein 3)
- ITGA6 (integrin subunit alpha 6)
- ENO1 (enolase 1)
- EPHA2 (EPH receptor A2)
- ADORA2B (adenosine A2b receptor)
- GDF15 (growth differentiation factor 15)
- TGFB1 (transforming growth factor beta 1)
- PDGFA (platelet derived growth factor subunit A)
- ADM (adrenomedullin)
- DUSP6 (dual specificity phosphatase 6)
- JADE2 (jade family PHD finger 2)
- ETS2 (ETS proto-oncogene 2, transcription factor)
- EREG (epiregulin)
- CD36 (CD36 molecule (CD36 blood group))
- FOSL1 (FOS like 1, AP-1 transcription factor subunit)
- LAPTM5 (lysosomal protein transmembrane 5)
- ZFP36L1 (ZFP36 like 1 zinc finger CCCH-type)
- PHLDA2 (pleckstrin homology like domain family A member 2)
- AREG (amphiregulin)
- AKAP12 (A-kinase anchoring protein 12)
- CA2 (carbonic anhydrase 2)
- HES1 (hes family bHLH transcription factor 1)
